Organism: Homo sapiens
Source: Harmonizome dataset LINCS L1000 CMAP Chemical Perturbation Consensus Signatures
Set type: small molecule perturbation
Association: gene-small molecule associations by differential expression of gene following small molecule perturbation
Measurement: gene expression by L1000 assay

Increased expression (187):
NMNAT2, RALA, ZNF419, TBC1D17, CBLB, RAB17, ELAPOR1, TRIM26, FOXO4, ATG4B, HSPA1A, PRDM2, CALCOCO1, TRIB1, CDIPT, RYBP, EGR3, WDTC1, ITIH5, DCAF11, ATP6AP2, FAM3C, ZNF329, KLHL25, ZNF304,
ZNF222, RGS2, GPRASP3, C2orf42, TRIM62, ATG101, RETREG2, TBXA2R, NHS, DNAJB1, NOL3, AREL1, CERS6, KLHL24, SLC38A7, HYOU1, HDAC5, NR4A1, BSDC1, ADAMTS1, CCL20, KCTD13, ZNF606, TBX3, PLEKHM1,
SLC5A1, EXPH5, MAN1A1, ARG1, MMP1, DCN, FEM1C, MARK4, ZNF263, ADAMTS5, FAM110B, CEMIP2, ZNF473, APOB, TAC1, HSPA6, ARHGEF5, ATG2A, BNIP3L, ATG2B, GOSR2, RNF103, ADAP2, NPC1L1, NCALD,
SPAST, NXF1, SPSB3, MTHFD2, PLEKHB2, WDR45, JUP, LIN37, ATP6V0A1, RAB5B, PPP1R14D, SRD5A1, S100A13, TSPYL2, SOWAHC, SYNGR1, UGDH, TPST1, RNF44, PPFIA3, GDI1, THSD7A, CSRNP2, RBPJ, FAXDC2,
SCGN, RNF19B, ZRSR2, TFF3, PPARD, GPR137B, PELI2, SYNJ1, XBP1, TMEM41B, SCML2, RORA, PHACTR1, C1orf115, RPL37, C1orf50, COX6C, ETFDH, GID4, WFS1, PLEKHO2, ZNF223, RRAGC, CXCL8, ZNF468,
HSD17B2, RAI2, SYBU, FOLR3, ITGB5, FKBP1B, RNF34, MKRN1, SERPINE2, SLC25A44, TNFAIP3, CHAC1, ELMO1, TTBK2, SGCG, SUPT7L, VGLL4, GCH1, LRRC8E, SELENBP1, LINC00667, MMP3, GUSB, SIRT1, VNN1,
ITSN2, NRIP1, SARAF, ZNF862, BRAP, HSPA12A, OGA, IRF3, YIPF4, CPT2, FARP2, JARID2, ACBD3, PTHLH, ZC3H12A, TCN1, HIF1AN, SLC67A2, HDLBP, STK25, PRKAB2, HAGH, KCNMB3, CTH, EPB42,
AGO3, ZNF211, MAFB, HSP90B2P, WARS1, EPHX1, AP1G1, GALNT6, RBM10, KDM4A, ADRA2A, SCLY

Decreased expression (225):
RPL39L, STEAP1B, UCK2, RNASEH2A, HAUS4, GNL3, NUP205, GLIPR1, POLA2, RANBP1, MELK, SNX5, TUBGCP3, OBSCN, PTPN12, PCNP, CDK2AP1, BCL2L10, COPS6, ADSL, SPDL1, RAD50, URI1, SLC29A1, GNB3,
BARX1, SNRNP40, JPT2, METTL3, AGK, ZNF324B, DDT, PALLD, C11orf58, TMED1, UQCRFS1, CWF19L1, TJP1, ZNF33B, TPM4, ANP32A, GRAP2, PRDX3, CYREN, MORN1, DYNC2I1, IL3RA, MCM3AP-AS1, RPL10, GINS1,
C1QBP, CHST11, S100A2, RBX1, CD1B, RPL5, PSMB5, ZWILCH, MIS18A, SLC66A1, PRPF39, MRPL19, LSM2, TASOR, ESPN, CBX6, HRH2, BCL7B, MCM3, CAPRIN1, NEIL3, GALE, NPM1, CHAF1B, VRK2,
GAST, PSMA1, MRPL24, SUPT20H, SCN5A, LARP7, DCAF6, IPO9, SMARCA5, RFC3, INCENP, ALDH1L1, GINS4, A4GALT, CENPN, FAAP24, RAC2, KRR1, SRP72, MICALL1, DLEC1, LINC00472, TAGLN2, CNTRL, CDCA3,
TMEM185B, PSRC1, KIF23, TTLL4, ARPC5, PRKD3, SDHB, MCM10, NUP107, CD33, RAPGEF1, FCER2, SEPHS1, CNTFR, PRKDC, NUP160, AMHR2, SCRN1, ANAPC1, TRNAU1AP, ERBIN, POLR1C, CCKBR, ILF2, HDAC2,
LAMC1, UBA6, ALDH3B1, CXCR3, BTF3, DYNLT1, TOE1, PITX1, NOS1, KCNG2, KCNQ4, DONSON, TMED10, HTR5A, SYDE1, TCERG1, NKX6-1, RAB40C, ARPC1A, RGS10, PCDHB12, LIMK1, RGR, FOXE3, MRPL9,
NDUFB6, LRRC1, MAGEA4, JMJD7, MRAS, SRSF10, SET, HINT1, VIPR2, EDN2, RBM3, MRPS18B, PRB4, RAB3GAP2, LAIR2, CUL1, TUBA4B, BCCIP, DARS2, DARS1, CSF2RA, POLE2, METAP1, IPO5, ANTKMT,
CYB561D2, CFAP298, MSC, CARD14, FIRRM, KCNF1, SIRAL2, GLRX3, SKIC8, OSM, AP3B1, TDRD12, PTGES2, PFDN1, MPC2, TSR1, SRSF7, SUMO3, POFUT1, RBBP9, YWHAQ, PARP4, ERCC8, MTA2, NCAPG2,
PRB1, MELTF, AP4M1, BUB1B, PRCP, MRPL23, NUBP1, BIRC7, DSN1, UCHL5, SEC14L2, LMAN1L, LYRM2, NAGLU, MRPS12, RRS1, LINC01260, ADRB3, CCDC40, NOL12, DDX46, FAM153A, KDM8, MRPS7, KCNC3

Gene set: BRD-K33016067
